Organism: Homo sapiens
Source: Harmonizome dataset CM4AI KOLF21J CRISPRi Gene Perturbation Atlas
Set type: gene perturbation
Association: gene-gene perturbation associations by differential expression of gene A following perturbation of gene B
Measurement: gene expression by RNA-seq

Increased expression (257):
HSD11B1, IRAG2, TGM2, CALR3, BNC1, RHCE, ACSM1, FAM186A, TMEM176B, TIMD4, C8orf48, TMPRSS6, CLEC19A, WNT9B, FOXC1, HAS1, LRRC32, OR14A2, OLAH, ERAS, DRD4, TMEM82, FABP12, COX7A1, PRODH2,
ACTL10, NXPH4, TMEM229B, KLF17, CHRNG, PPBP, SLC22A11, NCBP2L, SIX2, ZACN, SERPINA10, PKP1, CDKN2B, RGPD4, TMEM89, RHO, SULT6B1, PODNL1, OIT3, SPAG6, STAP1, ERAP2, ARPP21, OR2AJ1, TM4SF1,
IQCJ, CLEC14A, OLIG2, MEI1, ADH1A, ADAD2, F8A3, PTGER2, CCDC83, CAPN14, MAP3K4-AS1, CRACDL, TBXT, GK3, CCN5, STING1, CAPN9, SPMAP2L, DNAAF1, SPRR2G, SPEGNB, RNF227, DIPK1C, NHERF4, H4C15,
SPAAR, H3-7, ACP7, OR52P1, MINDY4B, CCDC197, CHCT1, FMOD, PKD2L1, C20orf202, NHLRC4, TMEM236, ULBP1, SLC22A25, CALCA, FCGR2B, GAPDHS, MAGEB1, C4orf17, PDE1B, HSPB6, OAF, SLC2A2, TMPRSS4, ADRB1,
RDH8, VSIG2, LTB, GPR85, EXOC3L1, C1QTNF9, PCDHA1, ADGRA1, DMTN, BAHCC1, BATF2, KCNN4, ANKRD33, AMER3, ISL1, TEX19, CMPK2, ACTR3C, MAGEA9B, PTGIR, KLK15, SPHKAP, CATIP, DRD3, GOLGA6D,
CLEC4D, FATE1, DNAH10, ERICH3, CNTF, BTNL3, S100Z, SLA2, PCDHGB4, DUSP28, SMIM23, TRADD, TBPL2, ERMN, OR8H1, PAGE4, EGR2, CD3E, SERPINC1, OR52I2, OR13G1, IL17F, SMPD3, SYT5, ZNF835,
NLRP3, ICAM4, GHRH, CFH, MDN1, IL33, IL10RA, SLC38A3, SLC4A1, ITPKA, FZD1, SCNN1B, ZPLD1, CFAP44, ZNF20, GALNT3, ZNF641, AFAP1L1, USP15, PLPBP, PPP4R2, AAK1, SERF1A, GCNT4, MEIOB,
TUBA3D, BMX, ZCCHC18, GAK, CPB2, RPS19BP1, NFYC, ARSB, RNF122, AK6, AIF1, ZNF341, ATAD2, DENND2C, MRPS23, WDR36, HIF1A, ACP2, SLC35E3, DAP3, EID2B, RAPGEF3, RBL2, STBD1, RBM34,
LINGO3, AARD, MFAP3L, EPCAM, FBN1, PLEK2, IL17C, PNMA5, SLC15A1, CHRFAM7A, ELOF1, CDCA2, ACER2, S100A2, CLDN19, TADA2B, PRKAR1B, PCNX2, TOR1AIP1, COMMD10, TMX1, ACBD6, BLTP2, DUSP7, PLCG1,
TMEM240, TMEM164, MYOCD, GPI, ATAD2B, UPRT, ZNF610, ALDH7A1, LTN1, DHRS7B, AHNAK, CDC25B, PCNT, CDC45, UBTD2, MCOLN3, JAM3, WBP2, COL5A2, ATRN, TRPC6, MMP26, ZNF615, WRNIP1, TRIM25,
ATG13, BLOC1S3, MAN2A2, KIF20B, DENND2B, COL9A1, SRRM1

Decreased expression (126):
AIFM3 EFCAB8 HSD3B7 LHCGR KCNA3 COL12A1 TNRC18 IGFBP5 CCDC157 FGF18 FAM181B C12orf42 NGFR RASD1 PFKFB1 MMP19 ABCA10 POTEJ TSKS MMP20 PCDH8 JAML PLAAT4 PSPN LY6H
FRK ARMC12 NR1I3 PLCXD3 TBX22 ARHGDIB IQCN FOXL2 HGD KCNJ9 CFAP141 P2RX7 CHST5 EFCC1 NMBR CERS3 ADAM12 CSDC2 PCDH20 C11orf42 DPRX TBXA2R C10orf105 MR1 ITGA11
ABCB1 CEND1 CCDC177 SMPD1 MADCAM1 COL4A1 RFX8 ZNF177 PTP4A2 CIAPIN1 LEPR IGF2BP2 ABCF1 LARP1B TPP1 PDE4D PKD2L2 BRIP1 PSMD10 CD99L2 PANO1 HTRA3 ADRA1A MRPL43 ZWILCH
ATF5 SKIC3 SCN9A ATP6V1B2 TULP1 TMEM45A DCHS1 PHF1 ZBTB6 ZFP41 H2AC14 ZNF324 ARHGEF16 DPP7 ZNF318 AVL9 ST14 ADAMTS12 VANGL2 LRRC4B PCYT1B RASSF2 BANP TTYH2 SLC25A20
PLA2G6 ZSCAN25 NUB1 MTX3 RAMAC DTNBP1 USHBP1 BTN2A2 BTG1 TEFM ZNF483 RIC3 MED13 ALPK1 ADAMTS8 MZT1 NOL4L ADAMTSL4 METTL3 IFRD2 CCDC80 PKD1L3 NRN1L CLDN15 CAPRIN2
ST8SIA6

Gene list: KCNIP2
Kv channel interacting protein 2. This gene encodes a member of the family of voltage-gated potassium (Kv) channel-interacting proteins (KCNIPs), which belongs to the recoverin branch of the EF-hand superfamily. Members of the KCNIP family are small calcium binding proteins. They all have EF-hand-like domains, and differ from each other in the N-terminus. They are integral subunit components of native Kv4 channel complexes. They may regulate A-type currents, and hence neuronal excitability, in response to changes in intracellular calcium. Multiple alternatively spliced transcript variants encoding distinct isoforms have been identified from this gene. [provided by RefSeq, Jul 2008] (NCBI Entrez Gene Database, 30819)
